Organism: Homo sapiens
Source: CM4AI KOLF21J CRISPRi Gene Perturbation Atlas, Harmonizome

Up-regulated genes (286):
CSF2RA RASSF10 RTP3 CCDC42 MEI4 ARMC5 TNNT2 RNASE4 ARL14EPL PNLIPRP1 CD274 S100Z GFY PLA2G5 PNPLA1 NRGN OXCT2 KLK5 TTC22 PLGLB1 SPATC1 OR52H1 C4orf50 NPSR1 MPL
BRAF SCRT2 SLC6A13 ZAN VTCN1 AVPR1A DNAAF9 CLEC16A C2CD4B ATOH7 FETUB C22orf15 BMP3 CTNNA3 UGT1A8 ODC1 OR10A2 RAB3A B3GNT8 PRR22 MINDY4B SPAG1 PLA2G2A SPDYE9 MAD2L1BP
GCM1 CPSF6 SFN LBHD1 PLAAT4 SLC12A5 DMTF1 TBC1D3L SCIN PLCL1 GALNT9 PRB3 SLC45A1 CPLX1 LHB PCDHB12 PGLYRP1 RPS18 CCNC TPPP3 INHA LRRC38 RAD9B RSPH1 MYL11
RIGI ATG4A CTSZ CCDC187 ECE2 POLE4 ADSS2 SLCO1A2 NAP1L5 CHRFAM7A PROKR1 UBXN10 SGK2 FAM240C ARMC12 NDRG4 ZNF527 NHLH2 CGB2 VPS4B IL33 FRMPD2 SCT NXPE1 BCL2L15
B3GALT5 TMEM139 RAB44 HAL IL1A RPS25 FPR2 DACH1 MYL5 SYCP1 GP1BB IQCC DDX4 BRSK1 GNAZ PTP4A1 IFI27 NACA2 GMCL2 ZDHHC24 GALNT7 PEX12 SHC4 BCLAF1 IFIH1
TBC1D28 RAMP3 HEATR9 BTNL8 FAM153A SLC5A8 HES3 SLC10A5 FAM221B SLX1A SHOC2 SPMIP9 RLN1 HRG CYTIP CPM CHL1 PRRX1 OPN3 NME8 GPR83 TMEM79 TAF9B IL11 AGR3
SLC6A1 PHYHIPL FADD SPEG NPIPB8 CNBP HLX GAD1 HNF1B TWNK SACK1A CYP26A1 PRRT4 RPL27 ZNF264 PATL2 GPR68 CAMTA2 ARSG CLN5 RASGRP2 AZIN2 GOLGA6C RNF17 NECAB2
PON1 DMRT1 HORMAD2 NBAS PAPOLB PMPCA ANKRD34A MYH3 ICOSLG RAB27B SCAF1 MEIKIN CCDC160 NMUR1 LOC124903233 SPAG8 CLIC5 ARHGDIB GPR22 WNT5B GRID2IP CASP6 RAG2 DERPC CD52
TNFRSF13B STMND1 WFDC9 HS6ST2 RAPSN TOMM20L GVQW3 PDZD9 TSPAN1 TEKT3 RUFY4 SLC6A18 DAO SMIM18 RTBDN HDAC10 PRB2 DNAJC28 SPATA12 PSMD8 NT5DC4 MAGEA4 CYP3A43 SMPD2 RRAD
FOXS1 TM7SF3 PLCZ1 MUC1 TSSK6 ZNF22 SCD5 SCN2A ANXA4 PCDHAC1 YY2 MAPKAP1 DOK7 FOXP3 THAP10 C19orf38 KCNE4 CCDC87 AP5S1 TCP11L2 RNF222 ZNF492 STARD5 CD3E MATR3
TDRD1 TUBB4A AKAP3 GJB1 C1orf162 HJV DUSP13B LRRTM2 AQP3 TRHR PCDHB1 PLEKHA7 CARD14 PGAP3 TBX20 INPP5D SOST MGAT4D MZB1 S1PR5 SH2D2A CKM PLAC8L1 PCDHGA9 UCP3
ROBO4 BTLA RPL8 TCF20 CMTM2 SENP5 EP400 CARNS1 CFDP1 CAGE1 TMPRSS13

Silenced gene: MCRIP1
